Organism: Mus musculus
Source: Enrichr library RNAseq Automatic GEO Signatures Mouse
Set type: genes differentially expressed between conditions of a GEO RNA-seq study

Up-regulated or higher (250):
2810047C21Rik1, AC139131.1, Acacb, Adarb1, Adgrb1, Adtrp, Ak1, Akp-ps1, Alas2, Ankub1, Apol11b, Apoo, Arhgef39, Art2b, Artn, B3gnt5, Blk, Bmper, Bpgm, Btg3, Bub1, C7, Ca2, Hpca, Calb2,
Capn6, Ccdc80, Ccn1, Ccnb1, Ccnb2, Cd163, Cd200r2, Cd24a, Cdc20, Cdca3, Cdh7, Cdhr5, Cenpf, Cfap70, Cfap74, Chil3, Ckap2, Clcn1, Clic6, Clspn, Cnmd, Cntd1, Col9a2, Col9a3, Cox8b,
Cphx1, Cpz, Creb3l4, Cst13, Ctse, Cxcl14, Cyp19a1, Cyp2j12, Cyp2j13, Cyp46a1, Ddx3y, Dlgap5, Dmrta1, Duox2, E2f8, Eif2s3y, Eif4a-ps4, Emid1, Enpp2, Epb41, Epb42, Ephb1, Espl1, F13a1, Fam107a,
Fam220a, Fbxo43, Fech, Fgfr4, Fgl2, Fhip1a, Folh1, Frmpd4, Gabra3, Galnt16, Gapdh, Ggact, Gli2, Gm10052, Gm10171, Gm10401, Gm12854, Gm12889, Gm13394, Gm14411, Gm16464, Gm18180, Gm20482, Gm28035, Gm28906,
Gm29216, Gm43064, Gm44524, Gm45062, Gm5564, Gm6189, Gm6644, Gm6767, Gm8355, Gm9385, Gm9795, Gm9847, Gnl3l, Gp9, Grap2, Gtse1, Gypa, Gypc, Hba-a1, Hba-a2, Hbb-bs, Hbb-bt, Hbq1a, Hbq1b, Hmmr,
Hook1, Hspa12a, Igkc, Ikzf3, Il18r1, Isg20, Itih6, Kcnc3, Kcnt1, Kdm5d, Kera, Kif11, Kif15, Kif18b, Kif20a, Kif4, Kif6, Kifc1, Klhl40, Kpna2-ps, Lamp5, Lcat, Lgi2, Lhcgr, Lix1,
Lrrc17, Lrrn1, Lrrn3, Lrrtm2, Ltf, Matn2, Mcrip2, Mdk, Megf10, Mest, Mki67, Mkrn1, Mpc1-ps, Mtmr2, Myrfl, Ncapg, Ncf2, Ndufa12-ps, Nfe2, Ngp, Nrep, Nrgn, Nudt19, Nusap1, Nyap2,
Omg, Otop1, P2ry12, P3h2, Pak6, Pam16l, Paqr8, Paqr9, Pbk, Penk, Pgam1-ps2, Pif1, Pin4-ps, Piwil1, Pla2g7, Plin5, Pmp2, Ppbp, Ppp1ccb, Prc1, Psenen-ps, Rab15, Rasgrp3, Retnlg, Rhag,
Rhox4e, Ric3, Rimbp2, Rps13-ps2, Rps23rg1, Rtbdn, S100a8, S100a9, Scn8a, Serpine2, Slc25a34, Slc28a2, Slc35f4, Slc4a1, Slco5a1, Slpi, Socs2, Spta1, Srp54a, Sytl2, Tasl2, Tbata, Tfpi, Them5, Thyn1,
Timp4, Tlr13, Tnni1, Top2a, Tpx2, Trdc, Treml1, Trim10, Trim30c, Ttll5, Tubb1, Tubb2b, Ube2c, Ube2l6, Ugt1a6b, Uty, Vwce, Wdr72, Xlr3a, Xlr3b, Xlr3c, Xpnpep2, Zdhhc2, Zfp987, Zyg11a

Down-regulated or lower (250):
Ccl19, Gm43302, Itgb7, Ly9, Tspan13, Arsa, Cygb, Gm3362, Marchf10, Tap2, Aqp1, C1qtnf3, Masp1, Rnf43, Gm904, Tekt2, Impa2, Pip5k1b, Mup9, Spock2, Dtx3l, Tlcd3b, Amd-ps3, Gpr174, Tpsab1,
Duoxa1, Rsph9, Erc2, Myoc, Gjc2, Gabrb2, Slc26a11, Hoxb6, Colec11, Rab6b, Gm15519, Abca7, Oasl2, Gm15821, Gbp4, Gm5886, Pira2, D330020A13Rik, C6, Gm21778, Dyrk2, Uap1l1, Ly6e, Ch25h, Fcgbp,
Lypd8, Slamf9, Ifit3b, Iigp1c, Tgtp1, Gdf1, Gm10241, Gm26992, Gm15725, Gbp11, Nlrc5, Igf2, Cnga2, Gm8399, Nkd2, Gvin-ps2, Flt1, RP24-235C16.2, Gbp10, Iigp1, Gm21985, Gvin-ps3, Banp, Gm12346, Maged1,
Cilp, Kdm6a, Eif2s3x, Trim34a, Gbp9, Gm12138, Rps27rt, Apol9b, H2-K1, Rtp4, Adcyap1r1, Stpg1, Lzts3, Mplkipl1, Eng, Myzap, Ifi206, Cdsn, Ppp1r14a, Hmcn2, Stat2, Vax2, Slfn8, Tgtp2, 4930521O11Rik,
Serpina1d, Il3ra, Bst2, Gm13283, Ccer2, Sult2a8, Alox5, Sertm2, Rpl17-ps8, Pde8b, Gm20605, Npcd, Bpifb4, Il2ra, Atoh8, N4bp3, Gm9761, Ccl7, Eln, Sms-ps, Slc39a2, B3gnt7, Acsl3, Duox1, Gm20547,
Gm10335, Sp100, Mpz, Pcdh1, Apcdd1, Pakap, Itga3, Vmn2r1, Syp, Mup18, Gm7353, Tap1, Il4ra, Gm10295, H2-K2, Gata2, Scg5, Kdm5c, Nlrp10, Gm16011, Kirrel3, 7530428D23Rik, Ifnlr1, Gdf15, Lratd1,
H2-Q6, Gm44911, Igtp, Tmem54, Lzts1, Adra2a, Tcf24, Pamr1, C4b, Igsf9, Pdgfb, Ajm1, Myocos, Ints6l, F8a, Tafa2, Esr2, Meox1, Chst1, Hal, Tbx19, Tmem132c, Mfsd2a, Myo1g, Aldoc,
Gbp3, Lgals9, Proz, Slfn1, H2-Q4, Agtr2, Npy6r, Kng2, Pnoc, Tcirg1, Gjb4, Oas3, Tmem150c, Tacr1, Rps2-ps13, Ccl2, Ddx3x, Gm28042, Dna2, Tesmin, Siglec1, Acss2, Mak, Htra4, Jag2,
Mfrp, Rnf213, Dpysl5, Ca4, Dkk3, RP24-364D22.5, Ccdc85b, Pcyt2, Igfn1, 1700001K19Rik, Nat8f2, Rab11fip1, Gchfr, Rpl3-ps2, Erdr1x, 2210017I01Rik, Anxa11, Syt15, Gbp2, Irgm2, Gm15710, Rxfp1, B3galt6, Mup10, H2bc23,
Usp18, Hapln1, Gm13988, Ass1, Mmp3, Emx2, Gm12250, Rhox4b, Col8a2, Gm7153, Tmem221, Dio2, Csnk2a1-ps3, Lgals3bp, Dhcr24, Sez6l2, Ciita, Slco1a4, Chrnb4, Cntn2, Spon1, Ahrr, Trabd2b, Zfpm2, Oas2

Gene set: Neuregulin Severity Hypomyelination Neuropathy GSE101808 1
Study: GSE101808
